# tanespimycin-1044

Organism: Homo sapiens
Source: Harmonizome dataset CMAP Signatures of Differentially Expressed Genes for Small Molecules
Set type: small molecule perturbation
Association: gene-small molecule associations by differential expression of gene following small molecule perturbation
Measurement: gene expression by microarray

Increased expression (99):
ABHD4, AHSA1, ALOX12P2, ARMC8, ARMCX1, AZI2, BAG2, BAG3, BICD1, BRF2, CACYBP, CASP7, CCNG2, CDK2AP2, CHORDC1, CRELD2, CSRP2, CYRIB, DDIT3, DDIT4, DGCR11, DNAJA1, DNAJB1, DNAJB4, DNAJC3,
EDRF1, ERO1A, FBXL2, FGFR2, FKBP11, FNDC3A, FNDC3B, GADD45A, GLRX, GPX3, HERC4, HERPUD1, HMGCS1, HMOX1, HSD17B7, HSP90B1, HSPA1A, HSPA1L, HSPA4L, HSPA5, HSPA6, HSPE1, HSPH1, HTATIP2, HYOU1,
IMPACT, KCNG1, KDM4A, LDLR, MANF, MAP4K5, MBNL2, MLLT11, MRPL18, NAP1L2, OSBPL1A, P4HA2, PDCD4, PDGFRL, PDIA4, PIP5K1A, PPID, RAB32, RFPL3, SDF2L1, SEC24D, SEC63, SEL1L, SERP1, SERPINH1,
SH3BGR, SKIC8, SLC1A4, SLC39A14, SLC5A3, SLC7A1, SLC7A11, SOX9, SYNM, TES, TMEM50B, TRIM2, TSPYL2, TUBA4A, UBB, UBC, UBE2D1, ULBP2, VWA8, WIPI1, ZNF165, ZNF227, ZNF451, ZZEF1

Decreased expression (100):
IER2 SLC29A2 TM7SF2 MKNK1 PKN1 ZFP36 RIPK4 AFG3L2 SETD6 ALDH1A3 RPUSD2 PCF11 PROSER1 BAMBI ID1 ITPRID2 SMARCAL1 CSTF3 KLF10 RRP1 MID1IP1 PRKCD CCDC92 GATAD2A FBXL4
PLK2 EXOC3 IRX5 RBM15 SACS CIAO3 WRAP73 MRPL34 MCM10 SCO2 AP1G2 MYO9A TUT7 GRWD1 BYSL NACC2 ARHGAP29 FAM216A SLC2A4RG TFRC FOXC1 TGIF1 VPS54 RGS16 IP6K2
AGO3 ASTE1 PAXIP1 RRS1 MPHOSPH8 C1orf56 ZBTB24 FASTKD1 CARS2 FAM53C ACKR3 AMPD2 NFKBIA MOCS3 SERINC5 VRK2 CENPB MNX1 CDR2L NRIP1 RBM14 CARM1 PKIA NPY1R HOXC11
TAF5L POLR1G OPHN1 MED22 BACE1 NABP2 NME7 ZNF692 S100PBP TRAF5 WDR3 DIP2A PLSCR1 SREBF1 OXR1 MYC EFNA1 XRCC2 TNIP1 CTPS1 REEP4 SPATA2L PPP6R3 EGR3 RGS19
